Organism: Homo sapiens
Source: Enrichr library LINCS L1000 Chem Pert
Set type: genes differentially expressed after treatment with a drug or compound
Resource: https://clue.io/

Up-regulated or higher (54):
A2M, ABCC6, ARG2, BPGM, CALD1, CCN2, CD24, COL1A2, CSRP2, CXCL8, DIRAS3, DKK1, DLK1, DST, EFNA1, FYN, GABRP, GPNMB, ID4, IFI16, IGFBP1, IGL, INHBA, ITM2A, LAMB1,
LGALS3BP, MAFF, MAGEA12, MAGEA3, MAGEA6, MATN2, MGP, NFKBIA, PDE4B, PEG10, PHLDA1, PLAUR, PNMA8A, PRAME, PTHLH, PTN, RGCC, SCGB2A2, SERPINE2, SGCE, SHC1, SPARC, SYNM, TF, TFAP2B,
TMEM255A, TMEM45A, TNC, VEGFA

Down-regulated or lower (22):
- ADRB2 (adrenoceptor beta 2)
- CLU (clusterin)
- CRIP1 (cysteine rich protein 1)
- DNAJA3 (DnaJ heat shock protein family (Hsp40) member A3)
- FAS (Fas cell surface death receptor)
- FGFR2 (fibroblast growth factor receptor 2)
- FOS (Fos proto-oncogene, AP-1 transcription factor subunit)
- FRY (FRY microtubule binding protein)
- HLA-DQA1 (major histocompatibility complex, class II, DQ alpha 1)
- HOXA10 (homeobox A10)
- HPGD (15-hydroxyprostaglandin dehydrogenase)
- IL1R2 (interleukin 1 receptor type 2)
- JADE2 (jade family PHD finger 2)
- KLF4 (KLF transcription factor 4)
- MICAL2 (microtubule associated monooxygenase, calponin and LIM domain containing 2)
- MT1M (metallothionein 1M)
- P2RY14 (purinergic receptor P2Y14)
- PI3 (peptidase inhibitor 3)
- PLA2G2A (phospholipase A2 group IIA)
- PPL (periplakin)
- RAB3GAP2 (RAB3 GTPase activating non-catalytic protein subunit 2)
- SFN (stratifin)

Gene set: LJP005 SKBR3 3H-GSK-690693-1.11
